Gene list: Midbrain Lhx5-Trap Dt154 Line GSE137078 1
Species: Mus musculus
Database: Enrichr library RNAseq Automatic GEO Signatures Mouse
Study: GSE137078
Set type: genes differentially expressed between conditions of a GEO RNA-seq study

Up-regulated or higher (250):
Rab31, Olig2, Ankhd1, Sbf2, Qki, Mob1b, Rreb1, Dio2, Chek2, 2310022B05Rik, Otud7b, Wipf1, Slc4a4, Etnppl, Gpm6b, Ctdsp2, Stxbp3, Tmem229a, Hip1, Tasor, Prkdc, Snap23, Serinc5, Glcci1, Syne1,
Gfap, Plaat3, Prr5l, Clk1, Tmcc3, Hepacam, Mal, Sgk1, Zfp280c, Leng8, Epb41l2, Pdgfra, Aspa, Gm42669, Cep97, Prdx6, Gm42927, mt-Co3, Sox10, Gabpb2, Clic4, Zfp36l1, Add3, Sorbs3, Glis3,
Cryab, Plekhb1, Rfx4, Fth1, Lrch3, Cd9, Synj2, mt-Co1, Mpzl1, Septin2, Phldb1, Purb, mt-Co2, AC152063.15, Fus, mt-Nd4, mt-Nd3, Fam107a, Rassf2, Dab2, Abhd4, Smarca1, Mt2, Wsb1, Nav2,
Aldh6a1, mt-Nd2, Sox9, Cnp, Rftn2, Cd46, Gm44715, Anln, Slc1a2, Gm45038, Cdc42ep1, Mt1, Pnisr, Tulp1, mt-Nd1, Ubn2, Tmem278, Papss2, Cd2ap, Ankrd28, Flnb, Serpinb1a, Tet1, mt-Nd6, Ca2,
Tst, 5031439G07Rik, Tmem123, Snhg11, Mmd2, Igsf11, Tia1, Tmod1, Arhgef10, Slc1a3, Fgd6, Rock1, Mobp, Slain1, Cyfip1, Tmbim1, Cpne3, Zeb2, Erbin, Myo6, Cpm, Usp48, Mtmr10, Mat2a, Selenop,
Trps1, Map4k5, Prex1, mt-Atp6, Gjc3, Pias4, Prox1, Ints6l, Daam2, Usp54, Tspan2, Gsn, Sptan1, Gm17131, Cflar, Fryl, Rnpc3, Sptbn1, Ahnak, Usp53, Csrp1, Reep3, Trp53bp2, Gm17132, Efhd1,
Appl2, Ccnt2, Plpp3, Olig1, Stk38, Pde8a, Gm37515, Sox8, Fyco1, mt-Cytb, Spop, Pclo, S100a16, Cmtm5, St18, Atl3, Fermt2, Nfia, Gna13, Gatm, Mtrnr2l7, Lix1, Hook3, Gpd1, Tns3,
Mog, Pxn, Nwd1, Gab1, Tcf7l2, mt-Nd4l, Arrdc3, Ndrg1, Slc7a11, Ugt8a, Acap2, Itprid2, Mbp, Gstm1, Igf2, Gna12, S100a1, Vcan, Zfp229, Wasf2, Kansl1l, Mospd2, Enpp6, Macf1, Unc79,
Gm42785, Ankrd16, Nras, Dbi, Zfp280d, Cdk5rap2, Nrarp, Sh3glb1, Prkd3, Ric1, Plp1, Dnaaf9, Glul, Ccdc88a, Plekhh1, Ogt, Zfp652, Ezh2, Plekha5, Ermn, Epas1, Mmachc, Srsf11, Litaf, Utp14b,
Gltp, Rsrp1, Dock10, Zcchc24, Rhou, Rgs5, H2bc4, Zcchc7, Fabp7, Bcas1, Chka, Etv5, Etv1, Dennd4c, Psat1, Pttg1ip, Adhfe1, Fcho2, Mob3b, Arhgef2, Dusp11, Cldn11, Saa3, Fa2h, mt-Nd5

Down-regulated or lower (250):
2210016L21Rik, 6330409D20Rik, Acyp1, Acyp2, Ankrd34b, Ap1s2, Araf, Arl2, Atmin, Atp5f1c, Atp5if1, Atp5mc1, Atp5mc3, Atp5me, Atp5mg, Atp5mj, Atp5pb, Atp5pd, Atp5pf, Atp5po, Atp6v1c1, Atp6v1f, Atp6v1g2, B630019K06Rik, Basp1,
Bloc1s6, Bmyc, Bola1, C1qbp, Cbarp, Cbln1, Cby1, Ccdc184, Ccdc92, Cdip1, Cdkn2d, Cebpzos, Cend1, Cfdp1, Chchd1, Chchd10, Chchd2, Chchd6, Chp1, Cisd1, Coa3, Coq7, Cox17, Cox5a, Cox5b,
Cox6a1, Cox6b1, Cox6c, Cox7a2, Cox7b, Cox7c, Cox7c-ps1, Coxfa4, Ctxn2, Cuta, Dctn3, Dmac2, Dnajc12, Dnajc15, Dnajc30, Dnajc8, Dpy30, Dusp28, Dynlrb1, Elob, Elof1, Fabp3, Fam13b, Flywch1, Flywch2,
Fundc1, Fxyd6, Gabarapl2, Get3, Gm10053, Cycs, GM20390, GM20721, GM21839, Gnas, Gng3, Grcc10, Habp4, Hax1, Hcfc1r1, Higd1a, Hint1, Inpp5f, Iscu, Isoc1, Kcnip1, Kdg4, Lamtor2, Lars2, Lhx5, Lypd1,
Maea, Map4, Mdh1, Med28, Mettl26, Micu3, Mif, Mpc2, Mrpl12, Mrpl13, Mrpl14, Mrpl28, Mrpl34, Mrpl41, Mrpl43, Mrps12, Mrps21, Mtch1, Myl6b, Naa20, Naa38, Naa60, Nap1l5, Nbdy, Ndel1,
Ndn, Ndufa1, Ndufa11, Ndufa12, Ndufa13, Ndufa2, Ndufa3, Ndufa5, Ndufa6, Ndufa8, Ndufab1, Ndufaf5, Ndufb10, Ndufb11, Ndufb2, Ndufb3, Ndufb4, Ndufb4c, Ndufb5, Ndufb6, Ndufb7, Ndufc1, Ndufc2, Ndufs4, Ndufs5,
Ndufs6, Ndufs7, Ndufs8, Ndufv2, Ndufv3, Nedd8, Nhlh2, Nicol1, Nme1, Nme3, Nop10, Ogfod1, Pam16, Pam16l, Pcbd1, Pef1, Pfdn4, Pithd1, Pitx2, Pomp, Pop5, Ppa1, Ppa2, Ppil1, Ppp1r3f,
Prdx2, Prdx5, Rab3a, Ralyl, Ranbp1, Rassf5, Rcan2, Rgmb, Rgs10, Rheb, Rhov, Rnaseh2c, Rnf11, Rnf187, Rnf227, Rnf41, Romo1, Rpl27, Rprm, Rrp7a, Rtl8a, Rtl8b, Rtl8c, Rwdd1, Sall3,
Sap18b, Scoc, Sdhaf4, Sdhb, Sdr39u1, Selenoh, Selenom, Sh3bp1, Slirp, Smim18, Smim26, Smim45, Sncb, Snrpd2, Snrpn, Snu13, Snx2, Sod1, Srp14, Stk25, Stmn3, Sult4a1, Surf2, Taf11, Tbca,
Tcf25, Timm8b, Timm9, Tma7, Tmem106c, Tmem196, Tomm40, Tomm6, Tomm7, Tonsl, Tox2, Trappc4, Trmt112, Tubg2, Ube2e1, Ubl5, Uqcc2, Uqcr10, Uqcrb, Uqcrq, Vapb, Vsnl1, Zcchc17, Zwint
